Organism: Homo sapiens
Source: Harmonizome dataset Carcinogenome Chemical Perturbation Carcinogenicity Signatures
Set type: small molecule perturbation
Association: gene-small molecule perturbation associations by differential expression of gene following small molecule perturbation
Measurement: gene expression by L1000 assay

Increased expression (755):
CBR3, ABCC5, TXNRD1, CXCL2, CPSF4, CCL2, NFKBIE, MLLT11, PPARG, RPL39L, CHMP6, ABHD4, AMDHD2, NR1H2, RRAGA, CARMIL1, MKNK1, MSRA, CEBPZ, NFIL3, NOSIP, ETV1, IKZF1, RPS6KA1, CBR1,
PCBD1, MEST, PLS1, HMG20B, JADE2, MCOLN1, MINDY1, PLCB3, MRPS2, AFF3, DYRK3, CCDC86, NT5DC2, SACM1L, NNT, HMOX1, PRAF2, TNFSF18, HLA-DMA, CCDC92, SGCB, SRC, SFTPB, ZAP70, E2F2,
ABCB6, CTSL, HCRTR1, PNKP, COPS7A, TRAPPC3, DUSP14, MICAL3, GNAT3, SLC25A4, GABRR1, CHERP, RHOA, MAPKAPK2, ARL4C, UBE3C, SLC27A3, PRKCD, MYC, NPRL3, ZNF407, XCR1, FOSL1, FIS1, KDM5A,
FN3K, BLCAP, BPHL, TBX4, MAGEA8, DDR1, AMELY, TRIM46, FAT2, TRAP1, WNT3, TERT, CXCR4, GABRG3, ADAM18, PDLIM1, GPR25, TIMM22, TGFB3, MUC1, ATXN3L, NENF, GYPB, CABP5, GSC2,
EPHA3, ALAS1, SIDT1, PACC1, TNRC6B, TAS2R9, FEZF2, KLRC4-KLRK1, SUV39H1, MAP2K2, CSK, DDX4, GSTA4, LRP10, SYNRG, GTF2A2, BNIP3, CORO1A, SNTG2, MAP7, NUP88, GYPE, NISCH, GPR18, MPIG6B,
CABYR, NLRP2B, EPB41, UBE2S, GRAP2, FOXE3, PCDHB11, ZFP2, DCAF13, IL12B, DHX29, CLCN3, GCM1, LBX1, CASC3, BTN3A1, FAM3C, RHOH, VPREB1, COG2, TEF, KCNQ3, P2RY10, OR7C1, NCR3,
NTN3, GPR22, ADRB2, AP4E1, RBM38, DNAJB2, RHD, SLC24A4, CYCS, SCGB1A1, BIN2, ZNF585B, SLC75A1, EYA3, IL26, GNRH1, KLF1, CYP4F11, CLUL1, MTERF3, PRR14L, OPRK1, IL5, PAQR5, AQP5,
USP27X, SAGE1, IFNA8, FCMR, CDY1, MBNL3, HSD3B2, GLRA1, PGK2, PAX9, ZFY, SLC25A31, ZNF74, ADH7, IFNAR1, IFNA2, BCL2, SCRT1, ABCB8, PF4V1, CASS4, MUC4, NIPAL3, NKX2-5, PRH1-TAS2R14,
IL12A, SSX1, ATP8B3, TFAP2A, ANKRD10, PDHX, IGF2R, FOXB1, DIAPH3, ANKRD36C, P4HTM, POU1F1, PRDM13, PHKB, B4GALT3, MYO3A, OR2F2, HSD17B3, CYLC2, TACR3, DENND2B, SCARB1, TBX5, KRT37, CTF1,
CRYBA1, PLEKHS1, PRMT1, SPICE1, KNL1, PLCH1, RAD21L1, STYK1, MS4A2, OR2W1, KEL, ABCC10, GP5, MTRF1L, CCDC33, RNF32, MAMLD1, IL17F, P2RY2, PITPNM3, FOXO3, PAPOLB, ZNF280B, IL22, CDADC1,
PHF14, CHRND, PIGR, KLF8, GRIN2D, SSX4B, EMP3, MTMR10, CNTNAP2, DDA1, CDK6, F2RL2, CHRNE, MORC1, FOXD3, MAGEB2, CD160, GTF2E2, PSMB8, SLC5A7, PDE6C, SCRN1, PRKN, RAB3B, FAAP20,
OR2J3, UCP1, ZBTB33, IGFBP3, IRGC, STK17A, MOSPD3, RASA2, ASCL2, OR7C2, TBR1, NPBWR2, MAFK, MYEF2, HOXD12, ADRB1, RFNG, CCDC82, ASB4, BRDT, ZNF81, KCNV2, TRHR, CACNG1, ELAVL1,
GSAP, MMP27, TDRKH, TCTA, EYA2, OR10H2, STX1A, MCF2, ZNF254, MS4A5, DUSP4, LIM2, FAM20B, FAM135A, MTMR1, SATB1, TSKS, TAB1, WDR7, MYLK, MAGEC3, USH2A, ARFIP2, RCAN3, TEX12,
RALGDS, CNGB3, SLC6A8, SPATA31A3, EGFR, GFI1B, ZNF549, CD6, CD226, ADAM30, CD200R1, CADM4, PMF1-BGLAP, CXCL1, P2RY4, TXK, POU2F1, PRKAB1, PEX19, SPO11, CYLC1, DIPK1A, HRK, SPOCK3, CREG1,
PTPRJ, PLA2R1, RNASEL, MAP3K4, NMBR, NFATC4, CAPN1, ADAM2, TSBP1, IFNA6, PLEKHJ1, EML3, KLHL22, DNAJC28, ZNF750, GYPC, TRAF3IP2, KCNH1, RHCE, ALX3, TRIM13, APBA1, IFNA5, NPAP1, OR2B6,
IKBKE, MAP3K13, GATA2, KCNAB3, OR7A10, MSH4, HCRT, BHMT2, RBMY1J, TTC21B, TAS2R16, TRIP6, NKX2-8, DGKQ, SERPINB13, TSPO2, SLC15A2, SPACA1, ZNF674, GABRA6, DNAAF8, CNKSR2, PBXIP1, ZNF234, TRIM49B,
SLC52A1, EHF, ADA2, PSG6, BPGM, SLC2A11, SOX14, ITGB8, TAS2R7, CLDN9, BTN3A2, PDE1C, GCM2, GIPR, CAPN11, NEUROG2, PTGDR, GRID2, ANKRD7, TRPC6, GABRQ, ZXDB, PAX4, EMC10, AGTR2,
KLHL26, CLPX, HCN4, SH3GLB2, ADCY10, UBQLN3, S1PR5, MROH9, ZNF80, RGS20, HSPB3, NOX3, NLGN1, PRAMEF26, CETN1, ZNF780B, MAGEA4, PURG, MTMR7, RLBP1, RDH8, NEUROG3, TEP1, SLC5A2, CPLX2,
TCP11, APBB1, KRTAP9-9, FCHO1, MEOX2, ADAM9, EEF2, MC3R, SKAP1, PLEKHH3, PSG4, PDE12, OR52A1, DAZ2, ICAM4, MCHR1, DUSP21, GPR68, GNAT1, FUT2, TBX21, LMAN1L, ANK1, EPB42, ADCYAP1R1,
GRIK1, CATSPERG, TRPM1, TREM2, PDAP1, TRPC5, ADGB, ACSBG2, OBSCN, ZNF571, SVEP1, HMHB1, SLC22A11, MED24, RGN, LZTR1, HIC1, MELTF, PNPLA6, IRS4, LRIT1, SGSM3, ADAM20, CD8B, MAGEB3,
SMARCD2, CFAP68, NUMA1, SERPINF1, RIT2, PCNA, HTR1B, ACOXL, STX4, RAB40A, TRPC7, ABL1, ZIC3, PRM2, CA3, SIRT4, NR0B1, POLR1A, HPGDS, SHH, RASSF8, COQ8B, RFPL1, ANKS1B, TNP2,
ACKR2, ADORA3, GJA9, TAS2R4, GSG1, MED25, KCNH6, NDUFAF5, DNAH2, NTRK1, KCNE1, BEST2, FAM193B, LY9, TAF7L, GABRA1, ZNF154, MDM4, TTC22, ACSL6, STK38, FSTL4, OR2B2, DENND4B, PSD4,
TRIM16, INSIG1, DGKG, ZBTB40, OMP, NUCB1, SACK1E, ATP1B4, PCDHB1, LDHC, NPY2R, GALC, ADAMTS20, PPP1R37, SCRN3, MYL4, KRT16, FOXA2, BPY2B, VCY1B, RHAG, STXBP2, LGALS8, VPS50, FTL,
DROSHA, AANAT, SEC14L4, VPS45, CSN1S1, PCDHB16, RNF17, TOP3B, LONRF3, PIK3CG, HRH4, PLCL2, ST8SIA5, DTNB, TLK2, PDE4D, TRRAP, IL2RB, RFX3, TCHH, P2RX6, IFNW1, ZNF862, LOC124907782, B3GALT1,
CABP2, CHRNA4, AMPD3, TMEM223, GPATCH8, CD53, NSD3, DNMT3A, LGALS13, MKRN3, DRD5, FPGT-TNNI3K, CA14, IMPG1, ZNF749, LSM4, EPHA7, ATP11B, KPTN, OR1A2, GRM7, ELOA2, ARHGAP35, CFAP43, PXDNL,
TRPM2, WDR70, IL13, KIF21B, EFNA2, FKBP8, ARMCX4, ZNF613, IL3, PRDM9, OR7A17, ING4, CD320, ZFP91, ABCB11, OR2J2, KCNA4, ACKR4, ZNF442, SPTA1, SLC5A12, GHRHR, KCTD7, NUP205, TMEM109,
LILRA4, FUT7, PORCN, KHDC1L, FGF9, TBX19, TRIM58, GZMA, ERN1, PLA2G15, TSPY2, KISS1, IL2, NACA2, ZNF471, NMU, GRIA4, WNT4, IFNA1, KRT12, SIGLEC8, FBXO40, CRHR2, CHRM5, GPR65,
UGDH, ST6GALNAC4, KIAA0408, SMURF2, ALOX5AP, RHBDL1, LMF1, CELSR1, ABCD2, POU2F2, ZMYM6, RSU1, PRKG2, LOC100996750, PPP1R3A, GLRA3, EHMT1, DEFB126, CTAGE1, RRAGB, PERP, CDC16, TEC, PTH2R, MTNAP1,
CHRM2, IFNA13, BRIX1, MEIS2, CCDC70, ROGDI, NR2E1, OLAH, ACRV1, COL19A1, UBXN6, FSHR, NTN1, TSSK1B, KDELR1, PHKG1, CRX, GNLY, PEX14, GBX1, GATA1, ACTL7B, ALAS2, PCDHA6, B3GALT5,
OTUD7B, BUB1B-PAK6, PPARGC1B, GPR171, AMELX, OR3A2, CILK1, SHB, GMPR, KLRC4, LAPTM4B, SLC12A6, GHRH, UNC93A, ARID1A, GPR85, EPHA5, GPR32, PSG3, GPR173, RPL18, GABRR2, SLC8A2, BAD, BMP15,
OGDH, ROS1, GNRHR, GTPBP10, KRT6A

Decreased expression (184):
NGRN, ZW10, CAB39, FBXL12, GLOD4, LSM6, HAT1, THAP11, PPP2R3C, FAIM, TCTN1, ADI1, PRCP, DSG2, KIFBP, IARS2, TOMM34, ENOPH1, ATP6V0B, POLR2I, ETFB, CRYZ, EAPP, TM9SF2, PSMG1,
XPNPEP1, CDKN1B, SCAND1, G3BP1, RFC2, C5, TM9SF3, PTPRK, ISOC1, SMNDC1, GET1, TIMM9, KDM3A, AGL, SPAG4, FOS, SOAT2, HYOU1, CNDP2, IGF2BP2, HSPA1A, GOLT1B, DECR1, ARID5B, DDIT4,
NUP93, VAT1, HMGA2, HIF1A, FDFT1, ZNF586, ANXA7, USP22, UBE2C, SDHB, HSD17B11, MRPS16, B4GAT1, TATDN2, RAB21, MYBL2, FAM114A2, PTPN1, ARCN1, PRPF38B, ZMIZ1, CEBPD, TXLNA, PSME1, SLC35F2,
GFPT1, FASTKD5, ERO1A, KIF14, PEX11A, ANO10, MTHFD2, SQOR, CDK4, MYL9, CRELD2, HACD2, HACD3, LRRC41, IDE, ENY2, ACAA1, TPM1, ATOX1, RNASE7, DDX50, TLCD3A, WDR73, DDB2, HADH,
ATF5, SESN1, ERC2, YTHDF1, TIMM17B, PDE8A, CHEK1, MNAT1, TCERG1, RPP30, OXA1L, MRPL18, DYNC1I2, ELAC2, IFRD2, HTRA1, TMEM11, CBFB, SRPRB, MAP2K5, CTNNAL1, STAMBP, SMC4, MTFR1, STT3A,
UFM1, ALDH18A1, EBNA1BP2, AKAP8, PECR, ITGAV, RWDD2B, AMPD2, SFXN3, BCAS2, RXYLT1, AHSA1, BTBD1, SNRPD3, ANXA4, UGT2B28, TFDP1, CRK, ZZZ3, SLC25A13, ILKAP, PLK1, TBC1D10C, PSMD6, NUDT21,
AASDHPPT, LPGAT1, TSEN2, PELI1, RDX, HMGCR, DHRS2, HERPUD1, IL1B, FKBP5, PHKG2, ATIC, THBS3, EVI2A, PLCXD1, AAR2, BCL10, NR2F6, LYRM1, KHDC4, GCA, TEX10, ERBB2, DNAJC15, CYP20A1,
PLSCR1, EXOSC5, MAT2A, NOLC1, TIMP2, SEC61A1, HNRNPH3, RBM39, AP3S2

Gene list: CRCGN010_HEPG2_24H:P03
oxymetholone 10.1 um perturbation at 24 h in HEPG2 (Carcinogenome)
